AF-18-FX20_10uM
Homo sapiens, Harmonizome dataset NIBR DRUG-seq U2OS MoA Box Gene Expression Profiles

Dose=10uM, Etiron, Nitric Oxide Synthase Inhibitors targeting NOS3 (Novartis, 5139)

Link: https://pubchem.ncbi.nlm.nih.gov/compound/5139
Set type: drug perturbation
Association: gene-drug perturbation associations by differential expression of gene following drug perturbation
Measurement: gene expression by RNA-seq

Increased expression (35):
- GUK1 (guanylate kinase 1)
- ATP6V0B (ATPase H+ transporting V0 subunit b)
- HDAC5 (histone deacetylase 5)
- TNNI3 (troponin I3, cardiac type)
- RPL35 (ribosomal protein L35)
- COX8A (cytochrome c oxidase subunit 8A)
- RPL18A (ribosomal protein L18a)
- SERF2 (small EDRK-rich factor 2)
- ITGB5 (integrin subunit beta 5)
- MYL2 (myosin light chain 2)
- ETHE1 (ETHE1 persulfide dioxygenase)
- CST3 (cystatin C)
- PTP4A3 (protein tyrosine phosphatase 4A3)
- MYL6 (myosin light chain 6)
- NDUFB7 (NADH:ubiquinone oxidoreductase subunit B7)
- PSMG3 (proteasome assembly chaperone 3)
- TRAP1 (TNF receptor associated protein 1)
- RHOC (ras homolog family member C)
- MVP (major vault protein)
- RPL28 (ribosomal protein L28)
- MDK (midkine)
- RPL36 (ribosomal protein L36)
- UBB (ubiquitin B)
- FES (FES proto-oncogene, tyrosine kinase)
- UBC (ubiquitin C)
- RPS19 (ribosomal protein S19)
- SSR4 (signal sequence receptor subunit 4)
- C19orf33 (chromosome 19 open reading frame 33)
- ZNHIT1 (zinc finger HIT-type containing 1)
- RABAC1 (Rab acceptor 1)
- SCAND1 (SCAN domain containing 1)
- PHPT1 (phosphohistidine phosphatase 1)
- CRYAB (crystallin alpha B)
- TSTD1 (thiosulfate sulfurtransferase like domain containing 1)
- RPL18 (ribosomal protein L18)

Decreased expression (18):
- PMAIP1 (phorbol-12-myristate-13-acetate-induced protein 1)
- NIPSNAP2 (nipsnap homolog 2)
- TMED10 (transmembrane p24 trafficking protein 10)
- CERK (ceramide kinase)
- RIPK2 (receptor interacting serine/threonine kinase 2)
- ERH (ERH mRNA splicing and mitosis factor)
- DDI2 (DDI proteasomal shuttling factor 2)
- LRRC37B (leucine rich repeat containing 37B)
- TMSB4X (thymosin beta 4 X-linked)
- SNAPC1 (small nuclear RNA activating complex polypeptide 1)
- ELAVL1 (ELAV like RNA binding protein 1)
- PREPL (prolyl endopeptidase like)
- DTL (denticleless E3 ubiquitin protein ligase adapter)
- RPS20 (ribosomal protein S20)
- UQCRFS1 (ubiquinol-cytochrome c reductase, Rieske iron-sulfur polypeptide 1)
- SPG21 (SPG21 abhydrolase domain containing, maspardin)
- MTPAP (mitochondrial poly(A) polymerase)
- RBM3 (RNA binding motif protein 3)
